LJP008 HT29 24H-PD-0325901-3.33
Homo sapiens, Enrichr library LINCS L1000 Chem Pert

Set type: genes differentially expressed after treatment with a drug or compound
Resource: https://clue.io/

Up-regulated or higher (104):
- AAMDC (adipogenesis associated Mth938 domain containing)
- ACKR3 (atypical chemokine receptor 3)
- AKR1C3 (aldo-keto reductase family 1 member C3)
- AOC1 (amine oxidase copper containing 1)
- ARMCX1 (armadillo repeat containing X-linked 1)
- ASAH1 (N-acylsphingosine amidohydrolase 1)
- ATP6V0C (ATPase H+ transporting V0 subunit c)
- ATP6V0E1 (ATPase H+ transporting V0 subunit e1)
- BAZ2B (bromodomain adjacent to zinc finger domain 2B)
- BCL6 (BCL6 transcription repressor)
- BEX4 (brain expressed X-linked 4)
- BNIP3L (BCL2 interacting protein 3 like)
- BTG1 (BTG anti-proliferation factor 1)
- CAPG (capping actin protein, gelsolin like)
- CASP2 (caspase 2)
- CASP7 (caspase 7)
- CCDC92 (coiled-coil domain containing 92)
- CCNG2 (cyclin G2)
- CDK19 (cyclin dependent kinase 19)
- CEBPA (CCAAT enhancer binding protein alpha)
- CELF2 (CUGBP Elav-like family member 2)
- CES2 (carboxylesterase 2)
- CHI3L1 (chitinase 3 like 1)
- CHPT1 (choline phosphotransferase 1)
- CRYAB (crystallin alpha B)
- CTSA (cathepsin A)
- DDX17 (DEAD-box helicase 17)
- DEFB1 (defensin beta 1)
- DUSP10 (dual specificity phosphatase 10)
- ERBB3 (erb-b2 receptor tyrosine kinase 3)
- FAM117A (family with sequence similarity 117 member A)
- FAM13A (family with sequence similarity 13 member A)
- FEZ1 (fasciculation and elongation protein zeta 1)
- FOSL2 (FOS like 2, AP-1 transcription factor subunit)
- FOXO3 (forkhead box O3)
- FOXO4 (forkhead box O4)
- FXYD2 (FXYD domain containing ion transport regulator 2)
- FXYD3 (FXYD domain containing ion transport regulator 3)
- GPX3 (glutathione peroxidase 3)
- GRN (granulin precursor)
- H2BC5 (H2B clustered histone 5)
- HDGFL3 (HDGF like 3)
- HLA-B (major histocompatibility complex, class I, B)
- HLA-E (major histocompatibility complex, class I, E)
- HLA-G (major histocompatibility complex, class I, G)
- HMOX1 (heme oxygenase 1)
- HSD17B11 (hydroxysteroid 17-beta dehydrogenase 11)
- HSPB1 (heat shock protein family B (small) member 1)
- IDS (iduronate 2-sulfatase)
- IFI27 (interferon alpha inducible protein 27)
- IFI6 (interferon alpha inducible protein 6)
- INPP4B (inositol polyphosphate-4-phosphatase type II B)
- IRS2 (insulin receptor substrate 2)
- KLK5 (kallikrein related peptidase 5)
- LAMP2 (lysosome associated membrane protein 2)
- LCN2 (lipocalin 2)
- MAF (MAF bZIP transcription factor)
- MAGED1 (MAGE family member D1)
- MAMLD1 (mastermind like domain containing 1)
- MME (membrane metalloendopeptidase)
- MMP10 (matrix metallopeptidase 10)
- MVP (major vault protein)
- MYO10 (myosin X)
- NPIPB3 (nuclear pore complex interacting protein family member B3)
- NR3C1 (nuclear receptor subfamily 3 group C member 1)
- NUPR1 (nuclear protein 1, transcriptional regulator)
- OAS1 (2'-5'-oligoadenylate synthetase 1)
- OPTN (optineurin)
- P4HTM (prolyl 4-hydroxylase, transmembrane)
- PDE4DIP (phosphodiesterase 4D interacting protein)
- PDIA5 (protein disulfide isomerase family A member 5)
- PDZK1IP1 (PDZK1 interacting protein 1)
- PELI2 (pellino E3 ubiquitin protein ligase family member 2)
- PIK3IP1 (phosphoinositide-3-kinase interacting protein 1)
- PRAME (PRAME nuclear receptor transcriptional regulator)
- PSMD9 (proteasome 26S subunit, non-ATPase 9)
- QPCT (glutaminyl-peptide cyclotransferase)
- RAB9A (RAB9A, member RAS oncogene family)
- RASGRP1 (RAS guanyl releasing protein 1)
- RETREG1 (reticulophagy regulator 1)
- SAT1 (spermidine/spermine N1-acetyltransferase 1)
- SESN1 (sestrin 1)
- SH3BGRL (SH3 domain binding glutamate rich protein like)
- SLC44A4 (solute carrier family 44 member 4)
- SLC5A3 (solute carrier family 5 member 3)
- SLC6A8 (solute carrier family 6 member 8)
- SLC7A8 (solute carrier family 7 member 8)
- SOX4 (SRY-box transcription factor 4)
- SPINT2 (serine peptidase inhibitor, Kunitz type 2)
- SULT1C2 (sulfotransferase family 1C member 2)
- SYNE2 (spectrin repeat containing nuclear envelope protein 2)
- TAX1BP3 (Tax1 binding protein 3)
- TNFSF10 (TNF superfamily member 10)
- TPP1 (tripeptidyl peptidase 1)
- TRIM22 (tripartite motif containing 22)
- TST (thiosulfate sulfurtransferase)
- TUBA1A (tubulin alpha 1a)
- TXNIP (thioredoxin interacting protein)
- VGLL4 (vestigial like family member 4)
- WDTC1 (WD and tetratricopeptide repeats 1)
- WNT5A (Wnt family member 5A)
- YPEL5 (yippee like 5)
- ZHX2 (zinc fingers and homeoboxes 2)
- ZNF91 (zinc finger protein 91)

Down-regulated or lower (74):
- CDC6 (cell division cycle 6)
- LOXL1 (lysyl oxidase like 1)
- ASNS (asparagine synthetase (glutamine-hydrolyzing))
- ODC1 (ornithine decarboxylase 1)
- TRIP13 (thyroid hormone receptor interactor 13)
- AGPAT5 (1-acylglycerol-3-phosphate O-acyltransferase 5)
- RAD23B (RAD23 nucleotide excision repair protein B)
- RRP12 (ribosomal RNA processing 12 homolog)
- EBNA1BP2 (EBNA1 binding protein 2)
- BGN (biglycan)
- SLC27A2 (solute carrier family 27 member 2)
- PYCR1 (pyrroline-5-carboxylate reductase 1)
- CSRP1 (cysteine and glycine rich protein 1)
- GOLT1B (golgi transport 1B)
- PSAT1 (phosphoserine aminotransferase 1)
- CKS1B (CDC28 protein kinase regulatory subunit 1B)
- IPO5 (importin 5)
- AQP3 (aquaporin 3 (Gill blood group))
- CCNA2 (cyclin A2)
- GPR37 (G protein-coupled receptor 37)
- FOSL1 (FOS like 1, AP-1 transcription factor subunit)
- MAGEA3 (MAGE family member A3)
- ITGB5 (integrin subunit beta 5)
- NME1 (NME/NM23 nucleoside diphosphate kinase 1)
- TEX10 (testis expressed 10)
- DKK1 (dickkopf Wnt signaling pathway inhibitor 1)
- HSPD1 (heat shock protein family D (Hsp60) member 1)
- LPAR1 (lysophosphatidic acid receptor 1)
- EFEMP1 (EGF-like fibulin extracellular matrix protein 1)
- NOLC1 (nucleolar and coiled-body phosphoprotein 1)
- NOP56 (NOP56 ribonucleoprotein)
- MCM4 (minichromosome maintenance complex component 4)
- NPRL2 (NPR2 like, GATOR1 complex subunit)
- PUS7 (pseudouridine synthase 7)
- LBR (lamin B receptor)
- PHLDA1 (pleckstrin homology like domain family A member 1)
- SERPING1 (serpin family G member 1)
- CCN1 (cellular communication network factor 1)
- POLE2 (DNA polymerase epsilon 2, accessory subunit)
- IARS1 (isoleucyl-tRNA synthetase 1)
- BOP1 (BOP1 ribosomal biogenesis factor)
- GINS2 (GINS complex subunit 2)
- DUSP6 (dual specificity phosphatase 6)
- ATP13A3 (ATPase 13A3)
- RFC3 (replication factor C subunit 3)
- SERPINE2 (serpin family E member 2)
- DDX21 (DExD-box helicase 21)
- RRM2 (ribonucleotide reductase regulatory subunit M2)
- FN1 (fibronectin 1)
- ANXA2 (annexin A2)
- STRA13
- KRT18 (keratin 18)
- AKAP12 (A-kinase anchoring protein 12)
- S100P (S100 calcium binding protein P)
- MTHFD2 (methylenetetrahydrofolate dehydrogenase (NADP+ dependent) 2, methenyltetrahydrofolate cyclohydrolase)
- PLK1 (polo like kinase 1)
- CTPS1 (CTP synthase 1)
- TCP1 (t-complex 1)
- C7 (complement C7)
- MAGEA6 (MAGE family member A6)
- ASS1 (argininosuccinate synthase 1)
- LDLR (low density lipoprotein receptor)
- PEX11A (peroxisomal biogenesis factor 11 alpha)
- IGF1 (insulin like growth factor 1)
- POLR2I (RNA polymerase II subunit I)
- GRWD1 (glutamate rich WD repeat containing 1)
- MCM10 (minichromosome maintenance 10 replication initiation factor)
- MYC (MYC proto-oncogene, bHLH transcription factor)
- ANP32B (acidic nuclear phosphoprotein 32 family member B)
- CCNE2 (cyclin E2)
- CD320 (CD320 molecule)
- FABP5 (fatty acid binding protein 5)
- COL1A1 (collagen type I alpha 1 chain)
- NOP16 (NOP16 nucleolar protein)
